Gene set: CPC018 MCF7 6H-menadione-10.0
Species: Homo sapiens
Database: Enrichr library LINCS L1000 Chem Pert
Set type: genes differentially expressed after treatment with a drug or compound
Resource: https://clue.io/

Up-regulated or higher (114):
AASS, ABCC5, ADAMTS7, ADH5, ADSL, AGRN, AKR1B1, ALDH3A1, AMACR, AMDHD2, AOX1, APEX1, APOE, AQP1, ARID4B, ATP11A, ATP2B1, ATP2B3, ATP2C1, BAG4, BHLHE40, C11orf71, C5, CA4, CACNA1I,
CALU, CALY, CAPRIN1, CASP6, CAV2, CCDC30, CCDC59, CCDC86, CCDC92, CCL25, CCND2, CCR3, CCR9, CDC42EP4, CEBPD, CEP76, CLN3, COL4A3, COPZ1, COPZ2, CREB1, CTNNAL1, CYLD, CYP1A2, DCAF11,
DDB2, DDX31, DICER1, DTL, DTX2, EP300, ERGIC3, ESR1, FAIM, FAM149B1, GABRB3, GNL2, GOLGA2, GTF2E2, GYS1, HCCS, HDAC6, HIGD1B, HIGD2A, HNRNPAB, HOMER2, HTR5A, HUS1, IDUA, IGF1R,
IGSF9B, IL22RA1, INVS, JPT2, KDM4A, LAP3, LOXL1, MACROH2A1, MAPKBP1, METTL4, NABP1, NOC2L, NOX4, NPHP4, NPRL3, NR0B1, NR0B2, PATJ, PKP3, POU4F2, PRCP, PROS1, PRPF18, PTK2B, PTMA,
RAC2, REEP5, RNF34, RPAP1, SH3BP5, SMNDC1, SOS2, TBC1D1, UBQLN2, UBR7, UTP14A, WSB1, ZWILCH, ZWINT

Down-regulated or lower (51):
- ASGR2 (asialoglycoprotein receptor 2)
- ZPBP (zona pellucida binding protein)
- CD8A (CD8 subunit alpha)
- ZNRF4 (zinc and ring finger 4)
- ABCD1 (ATP binding cassette subfamily D member 1)
- ZNF862 (zinc finger protein 862)
- CCDC33 (coiled-coil domain containing 33)
- ZNHIT3 (zinc finger HIT-type containing 3)
- STAT5B (signal transducer and activator of transcription 5B)
- ZNHIT2 (zinc finger HIT-type containing 2)
- BAHD1 (bromo adjacent homology domain containing 1)
- CTSE (cathepsin E)
- ADGRB3 (adhesion G protein-coupled receptor B3)
- APOC4 (apolipoprotein C4)
- MROH9 (maestro heat like repeat family member 9)
- EED (embryonic ectoderm development)
- ATOX1 (antioxidant 1 copper chaperone)
- CAPZA2 (capping actin protein of muscle Z-line subunit alpha 2)
- ATP6V0E1 (ATPase H+ transporting V0 subunit e1)
- ZYX (zyxin)
- ZZEF1 (zinc finger ZZ-type and EF-hand domain containing 1)
- AHNAK (AHNAK nucleoprotein)
- DEGS1 (delta 4-desaturase, sphingolipid 1)
- BBS4 (Bardet-Biedl syndrome 4)
- AP3S2 (adaptor related protein complex 3 subunit sigma 2)
- DAZAP1 (DAZ associated protein 1)
- SZRD1 (SUZ RNA binding domain containing 1)
- ZP2 (zona pellucida glycoprotein 2)
- CEBPE (CCAAT enhancer binding protein epsilon)
- CD86 (CD86 molecule)
- ZNHIT6 (zinc finger HIT-type containing 6)
- BHMT2 (betaine--homocysteine S-methyltransferase 2)
- TBPL1 (TATA-box binding protein like 1)
- VIPAS39 (VPS33B interacting protein, apical-basolateral polarity regulator, spe-39 homolog)
- ASS1 (argininosuccinate synthase 1)
- ATP8B2 (ATPase phospholipid transporting 8B2)
- B4GALT7 (beta-1,4-galactosyltransferase 7)
- COPB2 (coat protein complex I subunit beta 2)
- ZSCAN12 (zinc finger and SCAN domain containing 12)
- CUL4B (cullin 4B)
- ZRSR2 (zinc finger CCCH-type, RNA binding motif and serine/arginine rich 2)
- ZNF839 (zinc finger protein 839)
- ALDH9A1 (aldehyde dehydrogenase 9 family member A1)
- ZSCAN16 (zinc finger and SCAN domain containing 16)
- ZNF79 (zinc finger protein 79)
- AFM (afamin)
- ANO10 (anoctamin 10)
- QTGAL (queuosine-tRNA galactosyltransferase)
- EID1 (EP300 interacting inhibitor of differentiation 1)
- ZNHIT1 (zinc finger HIT-type containing 1)
- VPS26C (VPS26 endosomal protein sorting factor C)
